Organism: Homo sapiens
Source: Enrichr library Kinase Perturbations from GEO
Set type: genes differentially expressed after knockdown, knockout, mutation or overexpression of the named gene
Resource: http://www.ncbi.nlm.nih.gov/geo/

Up-regulated or higher (300):
AASDH, ACSL4, ACTL6A, ADRB3, AGGF1, AK9, AKAP14, ANKRD30B, ARHGAP18, ARHGAP27, ARHGEF12, ATG16L1, ATP5MC3, ATP6V0D2, ATP6V1D, AZIN1, BRWD1, BSDC1, C11orf58, C6orf62, CABS1, CASC2, CDC14B, CFAP107, CGAS,
CLEC4D, CLIC2, CMTM6, CNTNAP5, COG1, COG4, CPEB2-DT, CR1L, CRTAC1, CSRNP3, CUL3, CXADR, CXorf58, CYB5D2, CYBB, CYP7A1, DACH1, DCP1A, DCTN6, DDX53, DENND4C, DEPDC4, DIAPH2-AS1, DIP2A, DIS3L2,
DLG5, DNAAF11, DNAAF9, DNAJC8, DPPA4, DUSP4, DYNLT2B, EFCAB14, EGFLAM-AS2, EIF2B5, EMSY, EPCIP, ERLEC1, ERMN, ERVFRD-1, F11R, FAM227B, FASTK, FBXL17, FGF9, FGFR1OP2, FHIP2A, FUT8-AS1, GABRA1, GALC,
GCNA, GEMIN8, GLS, GNAT3, GPR137B, GPR171, GPR180, GPRASP3, GRIPAP1, GRK4, GSAP, GSPT1, GTF2H5, GUSBP3, HBM, HDAC4, HDAC8, HERC1, HERC4, HEXB, HGSNAT, HIF1A, HIPK3, HSPA5, IBTK,
IPPK, IQCK, ITFG1, IWS1, JKAMP, KCNB1, KLHL32, KLRC4, KLRF1, KMT2C, KXD1, LINC00612, LINC00654, LINC00667, LINC00880, LINC01426, LMBRD1, LMLN, LNPK, LOC100128922, LOC100129550, LOC100129620, LOC100288238, LOC100506354, LOC100506530,
LOC100507397, LOC101928201, LOC101928273, LOC101928495, LOC147791, LOC221272, LOC389834, LOC440117, LOC643711, LOC644450, LOC727924, LOC728805, LOC90834, LRCH3, LRRFIP2, MAP3K13, MAP4K4, MBNL1, MED4, MERTK, METAP1D, MFAP1, MIA3, MSS51, MTF1,
MTF2, MTRES1, MTUS1, MXRA7, MYB, MYO9A, NAA20, NAPEPLD, NDST4, NDUFA6, NEB, NKAPD1, NMRK1, NNT, NUP188, OR2C3, OSR1, OSTM1, OTULIN, PAIP2, PAX8-AS1, PCDHGB6, PCNX1, PDE7A, PDIA3,
PDIA6, PDPK1, PEX3, PFDN6, PGK1, PGM3, PHF10, PHKA1-AS1, PI4K2B, PIGC, PIGF, PKD1L1, PLGLB2, PMP2, POGZ, POMT2, PPIB, PPM1D, PPP3CA, PPP3CB, PRKXP1, PRMT2, PRPF18, PRRC1, PSMA3-AS1,
PSMB1, PSME2, PTPRK, PTPRS, PTTG3P, RAB23, RABGAP1L, RAP1GDS1, RBM46, RCVRN, RGL4, RGS16, RHBDL2, RHO, RIPOR2, RNF168, RPP38, SATB2, SCP2, SERPINB13, SERPINB6, SERTAD3, SERTAD4, SFXN1, SH3GL1P1,
SIRPG, SLC14A1, SLC18A2, SLC24A3, SLC24A5, SLC25A30, SLC33A1, SLC41A3, SLC44A4, SMAD4, SNRK, SNRNP27, SNTG1, SNX4, SOAT1, SPATA9, SRP54, ST20, STAT1, STMP1, STXBP4, SUGP2, SULT1E1, SUPT7L, SYTL3,
TACSTD2, TBCEL, TC2N, TCAM1P, TENT4A, TM2D3, TMED10, TMED6, TMEM167A, TMEM26, TMEM64, TMEM9, TMF1, TOX3, TRIAP1, TRIOBP, TSPAN1, TTC1, UBE2F, UBE2I, UBN2, UHRF2, UNC50, UPF3A, USP16,
USP30, USP53, VAPA, VPS33B, VPS36, WDR47, WNT5B, WTAP, XYLT2, YY1AP1, ZBTB20, ZDHHC20, ZFYVE16, ZNF155, ZNF17, ZNF200, ZNF345, ZNF438, ZNF493, ZNF543, ZNF546, ZNF596, ZNF680, ZNF814, ZNF84

Down-regulated or lower (300):
ACO2, ACTBP9, ADAMTS17, ADAMTSL1, ADCY5, AGXT, ALB, ALOXE3, ALS2CL, AMBP, ANKRD44-IT1, AQP4, AQP6, ARHGAP30, ARHGEF15, ARL6, ARSI, ATG9B, ATP13A3-DT, ATP4B, AVPR1B, B3GAT1-DT, B3GNT4, BAHCC1, BCAR4,
BFSP2-AS1, BMP7, C1QB, C6orf58, CA5A, CACNB2, CAMK2B, CCDC184, CCDC54, CCDC85C, CD300A, CD5, CD86, CDC14C, CDH1, CDK4, CFAP221, CFAP57, CFAP92, CFHR5, CHDH, CIMIP1, CLDN10-AS1, CLNK, CLYBL-AS2,
CNN1, COL14A1, COL1A2, COL23A1, COL4A3, COL6A5, CR1, CRYBB3, CRYBG2, CST11, CYP2D6, CYP2J2, CYP4F3, DBH-AS1, DCX, DGCR6L, DIPK1C, DKFZP451A211, DSCR9, DUSP21, EFNA2, EGFLAM-AS4, ELF3, EMX2OS, EPSTI1,
ERG, F12, F7, FAH, FAM174B, FARP2, FBXW10B, FBXW8, FCRL3, FGD5, FGFR2, FHIP2B, FLJ35816, FLJ41170, FOXG1, FOXN1, FUT4, GABRD, GALNT14, GALNT18, GARIN2, GARIN4, GEMIN7, GFI1B, GGN,
GGT1, GPLD1, GRIA3, GSDMC, GSG1, GUCY1A2, H2AC15, HAND1, HAP1, HAPLN4, HECW1-IT1, HERC2P7, HGF, HLF, HMGCS2, HRC, HSD11B2, HTR2A, IGL, IL1RN, IMPDH2, IZUMO4, JPH3, KCNH4, KCNK2,
KIAA0319, KIF26B, KIR2DL2, KLC3, KMT5C, KRT17, KRT19, KRT75, KSR1, LAMC3, LCK, LHX5, LILRA2, LILRA5, LILRB5, LINC00689, LINC01118, LINC01120, LINC01226, LINC01310, LLGL1, LOC100130815, LOC100288123, LOC100422737, LOC100506274,
LOC101927516, LOC101927851, LOC101928519, LOC101928551, LOC101928663, LOC149351, LOC255177, LOC283214, LOC283278, LOC285043, LOC401312, LOC441204, LOC554206, LOC646241, LOC728853, LOC729324, LPO, LRRC4, LRRC77P, LY6G6D, LZTS3, MAL, MAP4K1, MAP7D3, MAPT-AS1,
MARCHF3, MARVELD3, MEI1, MGC2889, MICOS13, MMP28, MOBP, MOGAT2, MORN1, MPZL2, MRGPRF-AS1, MS4A6E, MSMB, MYCNOS, MYH11, MYO10, MYO7B, MYRF-AS1, NBPF3, NDST2, NLRP12, NMNAT3, NR0B2, NR1I3, OBSCN,
OR2L2, OR7C2, OR7D2, OVOL1, P2RX2, PAMR1, PAX2, PAX6, PDE6B, PFKP, PHF24, PHF7, PIGZ, PNLDC1, PNMA8B, POM121L9P, POTED, POU2AF1, PRDM14, PREX2, PRRC2B, PSPN, PTCHD1, PTPRD, PTPRN2,
RAB37, RAB7A, RARRES1, RBM24, RBMS2, RETN, RGS6, RPL8, RPLP1, RPP25L, RPS4Y1, RSPH9, RTF2, RUNDC3A, RUVBL1, S100A12, SCAMPER, SCAND1, SDR42E1, SERP2, SGCD, SIGLEC7, SIX3, SLC12A4, SLC25A42,
SLC38A4, SLC4A9, SLC5A2, SLFN13, SMG1P2, SNUPN, SOCS1, SOX17, SPMIP10, SPMIP9, SPOCK1, SRC, SRCIN1, SRPX2, STARD7-AS1, STOX1, TACR1, TBC1D7, TBXT, TEKT1, TEX11, THPO, THSD7A, TIMM17B, TLR7,
TMC1, TMEM132B, TMEM177, TMEM238, TMEM26-AS1, TMEM273, TMOD1, TNRC18, TRAV8-3, TRPC4, TSGA10IP, TSHR, TSPAN16, TTLL2, TXNRD2, TYR, UFC1, USP4, VIPR2, WWC1, ZAR1, ZDHHC18, ZNF474, ZNF71, ZSWIM5

Set: CDK4_knockdown_133_GSE31534
Study: GSE31534
